AKT1_activemutant_9_GDS2304
Homo sapiens, Enrichr library Kinase Perturbations from GEO

Study: GDS2304
Set type: genes differentially expressed after knockdown, knockout, mutation or overexpression of the named gene
Resource: http://www.ncbi.nlm.nih.gov/geo/

Up-regulated or higher (300):
GLRX2 FBLN2 DSTN ECI2 SRP9 REXO2 PPIC ACTR3 CCNB1 ZW10 MED21 POP7 SEPHS2 DDX39A AOPEP YWHAE FASTKD5 EIF4E2 PDPN MGAT2 DECR1 COPZ2 TIMM13 H1-2 SNRPD1
BCS1L UBE2E3 ACTL6A COMT REXO4 CKS2 REX1BD TMEM167A DAP3 RNF11 NT5M GARS1 GCH1 PCBP1 BRK1 FLNB CKAP2 FLNA RACGAP1 EDF1 RHOC RNF115 APMAP SLC25A39 ATP6V1A
PSMA4 FZD2 NDUFAF5 PSME4 SNTA1 TRAF3 MTFR1L SCP2 GIMAP4 NDFIP1 MTPN HAUS3 TSPAN3 PSMB4 AFG3L2 SLC25A5 AIFM1 IDH3A ATG5 MTX1 SLC9D1 REPS1 LSM5 UQCC2 SH3GLB2
SLC4A7 FLII CAPN2 KATNA1 CMPK1 ATP6V0E1 SRP14 CDK2AP1 ITPA UFD1 ATG4B PROS1 SLIRP RRAS ITGB1BP2 PPIA WDR6 CAMK1 RNF10 COL3A1 COL15A1 PARL ACOT9 PKM MPRIP
TAGLN2 G3BP2 QDPR HSPB3 PSME3IP1 RNF103 NUP88 AKT1 DUSP8 PSMG3 PPA1 LPAR1 MTIF2 POSTN MMD WFS1 MRPL13 TSPAN6 ASPN MCTS1 H2AZ1 YWHAQ TRIP12 UBE2A RTN4
UFC1 GAMT PTGIS NKX2-5 CTSZ STRAP DICER1 DYNLL1 FASTKD2 C6orf89 MRPL39 COL5A1 CDK4 DNAJC9 MEOX1 UXS1 RPL36AL TMED10 NSUN4 SLC25A20 SSR3 PGP S100A6 ACSS2 H2AZ2
TSPO COL5A2 ATP6V0C YTHDF2 PGK1 STX6 IMPA1 TUBA1A IAH1 CTSB THRSP TPD52L2 MSN MCFD2 VCAN DMAC1 PSMC2 AKR1A1 WDFY1 RBM4 CKB NSMF CALU NMD3 NME1
SLC44A2 CSAD DNAJC14 VIM PMEPA1 XPNPEP1 TMEM98 NIFK ARPP19 MFSD8 GRN CETN2 NDUFAF7 HMGCS1 DBI KCNK2 PLCG2 PRDX4 MYL1 ADH5 CAPZA1 NTPCR SELENOF PPP2R1A MRPL44
YWHAH CNN3 GOLIM4 TXNRD3 MAPKAP1 MRPS18C ANXA3 KLF10 MRPL22 GATAD2A UBA2 DRAM1 RAB1A MAPK12 LTBP3 NIF3L1 LAMTOR4 PDE9A RNF181 HDAC2 HDHD3 PSMB6 SH3BGRL DESI2 CEMIP2
PSMD14 NDUFB6 METTL9 MYADM AP1S1 TUBG1 CHFR OAF SURF4 SLC35A4 MRGPRF EI24 S100A10 GRB14 COL4A5 CRTAP CLPTM1L TUBB RAD51AP1 MEDAG RARS1 SNRPD2 MRPS7 MRPL2 PEX11A
PHKA1 STOML2 PDE8A UBP1 EMC2 KDM1A SKAP2 H2BC10 MANF TMEM161A RAP2C TIMM44 SSRP1 TEX10 SLC4A2 PSMA2 MEST EVL UNC119B ATP6V1C1 PALMD CD34 ANTXR2 PLIN5 MCM2
SNX1 SGCG AIMP2 CFL1 BBLN FKBP10 WWP1 RWDD1 TTC17 LAMTOR5 PGD DNPEP FSTL1 RPS27L LMF1 GRB2 RAB3IP NAXD MCM6 MIEN1 IFITM3 EFTUD2 ZNHIT1 MRPL46 COPE

Down-regulated or lower (300):
AAMP, ABCG2, ACADSB, ACOT13, ADSS1, AFF4, AFTPH, AGO2, AHSA1, AKT2, AKT3, ALKBH5, ANAPC1, ANAPC13, ANKS1A, AP3B1, AP4S1, ARGLU1, ARHGEF28, ARL2, ART3, ASB11, ASB14, ASPH, ASXL1,
ATXN7L3B, B4GALT6, BACH1, BAG1, BCKDHB, BCL2L11, BNIP3L, BRD8, BSG, C12orf57, CARD19, CBX3, CBX5, CDC37L1, CDK5RAP3, CDS2, CEBPB, CFL2, CLIC4, CLN6, CLU, CP, CPEB3, CREBRF, CRNKL1,
CSDE1, CTDNEP1, CTPS1, DARS1, DCAF8, DCTN1, DDRGK1, DDT, DDX19B, DDX6, DHDDS, DHPS, DHRS3, DHX40, DNAJA4, DNAJB2, DOLK, DSP, DTD1, DTNBP1, DYM, DYRK1A, ECHDC3, EEF1B2, EEF2,
EFNB1, EHD4, EIF3A, EIF3G, EIF4A2, EIF4B, EIF4E, EIF4EBP1, EPHA4, ESRRB, ETV3, ETV5, EXOSC7, EZH1, FAM174B, FBXO32, FERMT2, FGF13, FIGN, FMC1, FRMD5, FTH1, FXR1, GAB1, GABARAP,
GABARAPL1, GAS6, GBP7, GCAT, GGCT, GGNBP2, GJA1, GKAP1, GLUL, GNA13, GPBP1, GPCPD1, GPX1, GSTK1, GSTM5, GSTP1, GTF3C6, H1-0, HBP1, HECTD1, HERPUD2, HIP1, HIPK3, HK1, HNRNPUL1,
HOPX, HSP90AB1, HSPA4, HTRA1, HTRA3, IDH2, IDH3G, IFT172, IFT81, IGF2, ILKAP, IMMP2L, IMP3, IPO7, IRS1, IVNS1ABP, JARID2, KDM5A, KEAP1, KIF21A, KIF3C, KLF9, KLHL24, KMT2C, LGALS8,
LIMS1, LPL, LTAP1, MAP7D1, MAPT, MAU2, MCMBP, MED25, MKNK2, MMP11, MOV10L1, MPND, MPST, MRRF, MSI2, NACA, NAP1L1, NAT9, NCLN, NCOA1, NDUFS1, NDUFV1, NEO1, NFKBIA, NICN1,
NKX2-8, NOP53, NPM1, NR1H3, NUCLEOLIN, NUDC, NUDT6, OGDH, OXLD1, PCBP2, PCCB, PCYT1A, PDE4DIP, PEX12, PEX6, PFKFB3, PHYH, PIK3R1, PIM3, PKP4, PLEKHA5, PM20D1, POPDC2, PPARGC1A, PPFIBP2,
PPP1R11, PPP3CA, PRKAR1A, PROSER1, PRPF19, PRPF8, PSMB10, PTGES3, PTPRN, PWP1, PXMP2, RAB12, RAB24, RABAC1, RABGGTB, RASSF3, RBM38, RCOR1, RDH11, RDM1, RFC1, RILPL1, RIT1, RMND1, RMND5A,
RNF114, ROCK2, RORA, RPL4, RPL8, RUFY1, SCN5A, SDC4, SDHA, SDHC, SELENBP1, SELENOP, SELENOT, SERTAD2, SF3B2, SGCA, SGTA, SLC25A33, SLC2A1, SLC2A4, SLC38A3, SLC39A7, SLC61A1, SLC6A8, SMPD1,
SNAPIN, SORBS1, SQSTM1, ST3GAL3, STAT6, STK24, STX12, SUCLG2, SUDS3, SUGP1, SUN2, SYF2, SYNE1, SYNJ2BP, TAOK1, TCEA3, TCF25, TEX261, TFB2M, TFPI, TMEM205, TNS1, TNS2, TOB2, TOM1,
TPP1, TPR, TRIP6, TSC2, TTC3, TXLNB, UBALD2, UBE2B, UBE3C, UBE4B, UBL3, UBL7, UBXN6, UGP2, ULK1, USP24, VAPB, VEGFB, WDFY3, WNK4, YIPF7, ZCCHC17, ZFP14, ZFYVE21, ZNF445
